Mouse whole kidney 14 weeks vs 96 weeks GSE74463 aging:466
Mus musculus, Enrichr library Aging Perturbations from GEO

Study: GSE74463
Set type: genes differentially expressed between older and younger samples
Resource: http://www.ncbi.nlm.nih.gov/geo/

Up-regulated or higher (421):
Aamp, Abcb1b, Abcc3, Ackr3, Adamts1, Adck1, Adcy10, Adgrb3, Adgre1, Agt, AI504432, Aip, Akr1c20, Aldh1a1, Aldh1a2, Aldh1a7, Alox5ap, Angptl3, Anxa3, Ap1s1, Apob, Apobec1, Apoc3, Apoe, Arg2,
Atp4a, Atp5f1d, Atp5f1e, Atp5mc2, Atp6v1f, AW112010, Bank1, Bax, BC005685, BC040756, Bckdha, Bcl2a1a, Bcl2a1d, Bex1, Bex4, Bglap2, Bglap3, Bmal1, Bmp15, Brk1, Bub1, C1qc, C3, Ca15, Capg,
Casp1, Casp12, Casp4, Ccdc149, Ccl11, Ccl19, Ccl5, Ccn1, Ccr2, Ccs, Cd14, Cd2, Cd22, Cd3d, Cd3g, Cd44, Cd48, Cd52, Cd53, Cd68, Cd72, Cd74, Cd79a, Cd79b, Cd84,
Cdc37, Cdkn1c, Cdkn2c, Ces2e, Cfi, Ciao2b, Cib1, Cited1, Clca1, Cldn1, Clec12a, Clpp, Cnn2, Coq8a, Coro1a, Coro1b, Cox19, Cox8b, Cp, Creld2, Crip2, Cry1, Csf1r, Csprs, Cst3,
Cst7, Ctss, Ctsz, Cxcl10, Cxcl13, Cyba, Cybb, Cpn1, Cyp4a12a, Dbf4, Dcdc2a, Ddc, Ddx39a, Defb29, Defb42, Dock10, Dock11, Dock2, Eif3b, Eif3k, Emp3, Esyt1, Etfb, Etv3, Fabp1,
Fam20c, Fbp2, Fcrl5, Fgb, Fgg, Fkbp8, Fmc1, Fyb1, Gc, Gdpd3, Gfer, Gimap3, Gimap7, Gjb1, Glyctk, Gm16498, Gm5820, Gm7609, Gng11, Golm1, Gpc3, Grcc10, Grhpr, Gstp1, Gstp2,
Gtf2f2, H2-Aa, H2-Ab1, H2-DMa, H2-DMb2, H2-Eb1, H2-L, H2-Q5, H2-Q7, H2-T25, H60b, Hapln1, Havcr1, Hdc, Hexa, Hmgcs2, Hmox1, Hpse, Hsd17b14, Hyou1, Ifi209, Ifitm7, Igf2, Igfals, Igh-VX24,
Igha, Ighg3, Ighm, Ighv1-26, Ighv1-72, Ighv14-2, Igk-V1, Igk-V28, Igkc, Igkj1, Igkv1-117, Igkv1-135, Igkv10-96, Igkv4-55, Igkv4-59, Igkv4-68, Igkv4-80, Igkv4-91, Igkv5-43, Igkv6-15, Igkv6-20, Igkv6-23, Igkv8-30, Igkv9-120, Iglc3,
Il1b, Il2rg, Il7r, Impdh2, Insl6, Irf4, Jchain, Jpt2, Klf10, Klhl6, Klrd1, Knl1, Krtcap2, Laptm5, Lcn2, Lgals1, Lilrb4b, Lman2, LOC433053, LOC435333, LOC637260, Loxl4, Luzp2, Ly86, Lyz1,
Lyz2, Man1b1, Mcm6, Mcm7, Mecr, Med28, Methig1, Mgl2, Mgp, Mgst3, Micos13, Mir340, Mki67, Mkrn2os, Mmd, Mrgpra3, Mrpl14, Mrpl23, Mrps18b, Mrps26, Ms4a1, Ms4a4d, Ms4a6b, Ms4a6c, Ms4a6d,
Ms4a7, Msmo1, Mtch1, Mtx1, Myd88, Mydgf, Mzb1, Naip5, Nans, Ncbp2as2, Nckap1l, Ndufa11, Ndufa2, Ndufb7, Ndufv1, Nes, Nfil3, Nme3, Npas2, Npy1r, Nr4a1, Nuak1, Nuak2, Nudt10, Olfml1,
Or10q1, Id3, Or4f14d, Or4f47, Or4f61, Or4f62, Or5d38, Osmr, P2ry10, Pcolce2, Pde3b, Pdia6, Pef1, Penk, Pex16, Phb1, Phpt1, Pigr, Pink1, Pisd-ps3, Plag1, Pld4, Plek, Pltp, Pold2,
Polr2f, Ppp1r11, Ppp1r14b, Ppp4c, Prg2, Prok1, Psmb3, Psmb5, Psmb6, Psmg4, Ptpn22, Ptprc, Pwwp3a, Rabac1, Rbp1, Rcan1, Rcn3, Rdh12, Renbp, Retsat, Rhobtb1, Rhod, Romo1, Rpl8, Rplp1,
Rps10, Rps21, Rps27rt, Rps5, Rras, Rtl8c, Rtn1, S100a6, Sae1, Samm50, Sdhd, Sec11c, Sec14l1, Selenow, Serf2, Serpina3n, Serpinb6a, Serpine2, Sf3b5, Sh3bgrl3, Shc1, Shcbp1, Sigirr, Slamf6, Slamf7,
Slc16a1, Slc16a13, Slc17a2, Dda1, Slc22a13, Slc22a27, Slc23a3, Slc2a1, Slc34a2, Slc35b1, Slc38a3, Slc38a4, Slc4a11, Slc5a10, Slpi, Smdt1, Smim20, Snora69, Snord104, Snord116, Snord37, Snord73b, Snrpd2, Socs2, Sp110,
Sp140l1, Speer4d, Speer8-ps1, Ssr2, Stc1, Sting1, Stx18, Sytl3, Tbcb, Tcf21, Tgfbi, Timcc, Timm17b, Timm50, Tle5, Tmed3, Tmem14c, Tmem19, Tmem208, Tmem37, Tmsb10, Tnfsf8, Tomm5, Trf, Trpc4,
Tspan14, Tubb5, Txndc5, Tyrobp, Uap1l1, Ubd, Ube2g2, Ube2q2l, Ugt2b34, Upp1, Uqcr11, Vcam1, Vegfd, Vim, Vma12, Vmn2r96, Wdr45b, Wdr74, Wfdc17, Wfdc2, Ypel2

Down-regulated or lower (179):
1700006J14Rik, 1810062O18Rik, Agps, Akr1c13, Akr1c14, Akr1c18, Akr1c21, Alkal2, Alms1-ps2, Ano3, Arl9, Aspa, Aspn, Ca3, Calb1, Ccl28, Cd2ap, Cd55, Ceacam1, Ces1d, Ces1e, Ces1f, Ces2b, Ces2c, Cfap210,
Chrdl1, Chst2, Ciart, Coa6, Cstdc4, Cyp2d40, Cyp2e1, Cyp7b1, Cypt2, Dbp, Defb26, E230001N04Rik, Efcab14, Egfl6, Enkur, Enpp2, Enpp6, F830001A07Rik, F830212C03Rik, Fkbp5, Fnbp1l, Folh1, Fut9, Gabrb3, Gbp4,
Gdap10, Gjb2, Gm3579, Gm4553, Gm5592, Gm904, Golm2, Gpr82, Gpx6, H2bc21, Hba-a1, Hbb-b1, Hbb-bt, Hbq1b, Hmgcr, Hmgn5, HPVC-PS, Hsd3b3, Hykk, Ifi44, Ifnl3, Ifnz, Igf1, Iigp1, Inmt,
Itih2, Kcnj15, Krtap10-4, Krtap5-1, Lpin1, Lpl, Mfsd2a, Mir107, Mir155, Mir346, Mir505, Mir667, Mir672, Mir679, Mup3, Mup7, Myh11, Napepld, Nat8f2, Nat8f5, Nat8f6, Nat8f7, Npy6r, Nr1d1, Olfm4,
Omd, Or2t44, Or4x13, Or5d44, Or8j3, Osbpl9, Papss2, Pate11, Pcdh17, Pdcd5, Pdss1, Per3, Pirt, Plk3, Polr3e, Ppargc1a, Ppbp, Ppp1r9a, Prlr, Prm3, Rbm25, Ren1, Rgcc, Rgs2, Zfp36,
Rnf169, Rnf222, Rnf24, S100g, Scel, Scgb1c1, Scoc, Sec14l3, Serpina1d, Serpina3m, Serpina6, Slc10a2, Slc16a14, Slc22a22, Slc22a26, Slc22a30, Nat2, Slc5a12, Slc5a8, Slc7a13, Slc9a4, Smarca2, Snai2, Snap23, Snora23,
Snord14d, Snord14e, Snord82, Sntb1, Sptlc3, Stap1, Tgtp1, Thrsp, Tldc2, Tmem100, Tmem47, Trav7d-6, Trim7, Ucp1, Ugt2b37, Ugt2b38, Ugt2b5, Upp2, Usp2, Vcan, Vps33b, Wnt2, Wwp1, Xlr3b, Zbtb16,
Zfp788, Zfp950, Zfp975, Zfp991
